# CRCGN008_HEPG2_24H:C17

Organism: Homo sapiens
Source: Harmonizome dataset Carcinogenome Chemical Perturbation Carcinogenicity Signatures
Set type: small molecule perturbation
Association: gene-small molecule perturbation associations by differential expression of gene following small molecule perturbation
Measurement: gene expression by L1000 assay

bromodichloromethane 2.51 um perturbation at 24 h in HEPG2 (Carcinogenome)

Increased expression (94):
PRR15L, ADRB2, CARMIL1, STK10, NUDT9, SUV39H1, GNAI1, UBQLN2, MYLK, NR1H2, PLSCR1, CASP2, FCHO1, PPARG, MAP7, BRCA1, GATA3, GPATCH8, KIT, SRC, DHDDS, EBF2, NKAPD1, H2AC7, RPL39L,
CA4, VPS28, YTHDF1, CLCN6, SAP30BP, UBE4A, MAPKAPK5, TBP, CHEK2, SHARPIN, PAIP2B, RELN, SUPV3L1, HROB, CCNK, ZC3H4, SPECC1L, SSR3, SFTPB, FOXRED2, TMED3, RRS1, MIS18A, CWF19L1, COPS5,
MOAP1, CDH5, GUCA2A, ANKS1A, ANO10, LOC124900193, MFNG, NSD1, NBPF3, KIF18A, GAPDHS, PRPF3, PPP3R1, GCG, ZFYVE16, APH1A, MTA2, MAST3, OXCT1, RPIA, NOSIP, SBNO1, CASP3, DGAT1, ELAVL2,
PCF11, PPFIBP2, UFM1, VWF, TNFRSF14, GAL3ST1, PTPN6, HTN3, BET1L, PXDNL, CRY2, GPC3, RBFOX1, TMSB10, TWNK, SLC44A1, CCNDBP1, GGTLC1, GDPD5

Decreased expression (70):
PCNA TLCD3A UBE3C DHRS7 ALDH7A1 ZNF586 CCDC86 FAIM ITFG1 LDHD RPN1 HSD17B11 DNAJA3 DSG2 ADI1 CDC20 NGRN SPAG4 TWF2 RGS2 PGM1 HLA-DMA CASP7 PRPF19 RFC2
CHIC2 ACAA1 MSRA ACOT9 TXNDC9 HMG20B DNAJA2 VAPA GRAMD2B CAPNS1 ANKRA2 PEX12 ARHGEF5 BTG3 RANBP9 GDI1 MAGEC2 KIFBP SUSD5 CACNB3 KRT18 LOC124907782 STIP1 DSTN GNAS
BAG2 IL2RB TWSG1 ZNF587B PARP3 MCM6 ZBED2 UBE2S ICOS CCNB1 RETREG1 GPRASP1 LSM6 ZNF571 LRRN2 HCFC1R1 COPS7A TRIM23 SLC4A1 RASGRP1
